Bezafibrate-617 mg/kg in Corn Oil-Rat-Liver-1d
Rattus norvegicus, Enrichr library DrugMatrix

Set type: genes differentially expressed in rat or human cells and tissues after a compound
Resource: https://ntp.niehs.nih.gov/drugmatrix/

Up-regulated or higher (298):
Use1, Pxmp2, Gjb1, Gc, Mlycd, Msrb1, Apoe, Ung, Creg1, Cyp3a23-3a1, Ghdc, Acsl1, Acsl4, Tbca, Ppm1f, Tubb4b, Grhpr, Atp5mc3, Acbd6, Dapk1, Acsl3, Acat1, Mgst1, Slc25a30, Lage3,
Ldhal1, Nme1, Polr2i, Tmem126a, SULT1C1, Ubqln1, Fabp1, Fabp7, Klf15, Cyp3a18, Slc27a2, Cstb, Ccdc86, Micos10, Slc7a9, Rps19, Ndufs7, Ephx2, Mcrip2, Katnbl1, Pfkfb1, Adi1, Vnn1, Ran, Cept1,
Ibsp, C9, Cycs, Inhbe, Lrp1, Psma6, Cib2, Npm1, Suclg1, Eef1e1, Gadd45a, Ndufb7, Herpud1, Mrpl11, Pnpla2, Hspe1, Nlgn2, Dph3, Perp, Rpl32, Stradb, Prdx1, Timm8a1, Mrps33, Timm10b,
Spon2, Mtarc1, Ube2b, Fbxo21, Pdk4, Jagn1, Arf5, Adra2b, Shmt2, Ces1c, Acaa1b, Crat, Rrp7a, Tln2, Isca2, Mgmt, Eif3g, Gk, Slc25a33, Sert1, Aig1, Dhrs7, Txn1, Ndufa5, Ube2f,
Anapc2, Mrpl32, Crot, Bzw1, Slc25a20, Tmt1a, Enc1, Mecr, Immt, Mterf4, Slc7a12, Churc1, Decr1, Cisd3, Chordc1, Rbm25l1, Timm13, Cmbl, Rps17, Slc3a2, Slc22a7, Mrpl17, Araf, Acaa2, Timm23,
Eef1b2, Pxmp4, Vwf, Fbxo9, Mrps12, Tusc3, Pecr, Mrps14, B3gnt7, Hacl1, Hmgn1, Smad5, Asic3, Chpt1, Hsd17b2, Alas1, Slc4a4, Adh4, Fcgrt, Hsd17b10, Acads, Olig1, Apoo, Wdr12, Psma4,
Atp6v1c1, Fmc1, Bcap31, Mrpl41, Mrps5, Rab5if, Etf1, Eif2s2, Nptxr, Grpel1, Pttg1ip, Fth1, Aqp7, Rps20, Pgam1, Ttc1, Guk1, Hdip1, Uqcrh, Cops9, Chkb, Orm1, Nsa2, Eif4a1, Fh,
Acox1, Ccng1, Ftcd, Timm17a, Bud31, Hadhb, Rps3a, Atp5f1d, Pemt, Atp5pb, Ppcs, Rpl18, Faap24, Acadm, Mrpl30, Nudt7, Dhdds, Atp5f1c, CES5, Bbs2, Cpt1a, Aldh3a2, G0s2, Rps8, Myo5b,
Enpp2, Btf3, Rps11, Eci3, Degs1, Tfam, Itih3, Jade1, Tprg1l, Sult1e1, Leng9, Adtrp, Slc16a1, Commd8, Cr1l, Adora3, Pgap6, Kmt2b, Cpt2, Rps6, Cct5, Sdf4, Pgrmc2, Sar1b, Psmb2,
Sorbs1, Mrnip, Clu, Vdac3, Arhgef7, Ppp1ca, Rps5, Trnt1, Emc6, Hmga2, Tmem205, Map2k5, Hprt1, Cox5a, Cmc1, Vdac2, Abcd3, Cela1, Tmem50a, Cacna2d3, Acadl, Cidea, Hikeshi, Cox14, Adh1c,
Rnls, LOC120102456, Gstt3, Retsat, Chchd6, Smim14, Bckdhb, Ptpn7, Rangrf, Sars1, UGT1A6, Tmem14c, Banf1, Atp5po, Ca3, Eif2s1, Serpini2, Rps10, Tnf, Capn15, Mrps35, Vps51, Sod1, Ndufa3, Pld2,
Rpl6, Cpt1b, Cbs, Hspa8, Mgat3, Dusp2, Rdh16, Plau, Ehhadh, Hadh, Mtch2, Kcna2, Glod5, Tm4sf4, Cisd1, Psma2, Ndufb11, Adora1, Pkib, RGD1563521, Rai14, Arg1, Tfrc

Down-regulated or lower (302):
Ubl3 Tmed7 Serpind1 Sdf2l1 Psme4 Ccdc47 Chka Slc10a1 C1qb Alad LOC100125365 Rps15 Selenop Atp6v0b Cyp7a1 Kdelr1 Vtn Dnase1l3 Ebp Pkdcc Id2 Maob Fetub Ppa1 Sult2a1
Anp32e Fgb Tmpo Aif1 Pck1 Acp2 Znrf1 Serpina3c LOC100910973 Tram1 Prdx4 Aadac Phlda3 Cyp1a2 Stt3b C4bpa Helz2 Igfbp3 Akr1a1 Nit2 Hp Cyp2f4 C1qc Cyp2c11 Tmem97
Rpl39 Ccl6 Alcam Pnp Taldo1 Xpo7 Rida Egfr Col4a1 Pdia5 Selenof Cyp2c22 Sigmar1 Sdc2 Cyp2e1 Papss2 Ppp1r3c Htra1 Napa Msmo1 Alb Ldha Cd302 Pdia3 Gucy1b2
Serf2 Pah Gstm1 Gsta3 Depp1 Slco2b1 Isyna1 RGD1309362 LOC302085 Ddhd1 Fabp2 Oaf Sec22b Apoa2 Swi5 Slc2a2 Atp6ap2 Psmc2 Cd74 Pnrc1 Nedd8 Phb2 LOC120101643 Fkbp11 Pmvk Sc5d
Cpn1 Copz1 Carhsp1 Cp Secisbp2l Scp2 Cpb2 Nfe2l2 Cth F5 Ndfip1 Plg Abi1 Slc37a4 C4bpb Copa Gjd2 Cyp2a2 RT1-Da Gamt Tmed2 Abcc6 Uox Nudt4 RGD1565157
Apoa1 Tsku Psmb4 Tm9sf2 Gda Comt Hao2 Acly Tubb5 Ang Npc2 Smpd1 C2 Aspg Nt5e Tars1 Sub1 Vkorc1 Gsta2 Amacr Cfi Dnajc3 Prph Dhtkd1 Creld2
Glul Dynlt3 Amfr Pon1 Osgin1 Pgk1 Tst C3 Slc19a2 Ahcy Cxcl12 Akr7a3 Srsf5 Fads1 Fads2 Abat Cideb Plpp3 Vps29 Abca8a Rpsa Zfp36l1 Icam1 Rpl12 Ugt2b15
Enpep Apoa5 Apoc1 Acss2 Arap1 Gbe1 Serpina11 Clpx Itm2c Csad Irf2bpl Zfand6 Srd5a1 Aox1 Prelid1 Rpl29 Ankrd13c Diaph1 Akr1d1 Slc22a18 Uso1 RT1-DMb Tspan31 F10 Tspan12
Tyrobp Psme1 Dio1 Gnpnat1 Lamp1 Pts Psmb9 Plaat3 Emc3 Tmed9 Serp1 Cmpk1 Fam120a Baat Sdcbp Wbp1l Hpn Fasn Nr1h4 Cyp4f6 Hspa5 Lypla1 G6pc1 Mtarc2 Cyp2c6
Sparc Dgat2 Snrnp25 Ece1 Prodh2 Mdh2 Fcna Serpina3m Myh9 Mat1a Mvd Tmem135 Insig2 Nsdhl Gclc Stac3 C1qa Pdia4 Ctsc Hrg St3gal6 Cdo1 Ddc Rab38 Uqcc2
Csrp1 Kdelr2 Upb1 C1s Sult1a1 Manf Akr1c14 Mgat4b P4hb Spp2 Dpyd Kank1 Cyb5a Chmp5 Ugp2 Rnase4 Prodh1 Serpina3n Ctss Avpr1a Gck Nrep Arhgef19 Klkb1 Bmal1
Slco1a1 Rpl23 Stbd1 Lipc Tat Serping1 Tsc22d1 Serpina10 Cyp51 Lcat Cxxc5 Itih4 Cope Hnrnpk Uqcrc2 Rpl10 Hmgcr Pccb Ethe1 Asgr2 Hmgcs1 Apcs Slc22a1 Mpc1 Cavin3
Psmg1
